# RU-28318

Organism: Homo sapiens
Source: Enrichr library LINCS L1000 Chem Pert Consensus Sigs
Set type: genes differentially expressed after treatment with a drug or compound
Resource: https://maayanlab.cloud/sigcom-lincs/#/Download

Up-regulated or higher (246):
ACKR3, ACO2, ADA, ADI1, ADRB2, AHNAK, AHNAK2, AK4, ALDH1L1, ANG, ANXA10, ANXA6, APOBEC3G, AQP1, AQP3, ARMCX2, ARNT2, ASXL2, ATOX1, AUTS2, BCHE, BCL11B, BEX3, BNC2, BPHL,
BRD3OS, BTG1, BTG3, BTN3A1, BTN3A2, BTN3A3, CAV1, CAV2, CBX1, CD36, CDC42EP3, CDKN1B, CFD, CGA, CHEK1, CLEC2D, CLEC5A, CLU, CNOT4, CNPY2, COL4A6, COMT, CPS1, CREB1, CSRP1,
CSTA, CSTB, CTNND1, CX3CR1, CXCL2, CXCL3, CYC1, DAPK1, DCLK1, DDX3Y, DDX60, DENND4C, DGLUCY, DLD, DMD, DPYSL3, DSP, DYRK4, E2F8, EAPP, EDF1, EIF1AY, EMP3, EPHA4, F8,
FABP4, FADD, FASTKD2, FBXL5, FBXO11, FCGBP, FGGY, FHOD3, FOCAD, FXYD3, FXYD5, GALNT11, GAS1, GATA3, GBP1, GBP2, GLIPR1, GMPR, GOLPH3L, GPM6B, GPR137B, GPR183, GPR88, GSTK1, GSTP1,
HBB, HERC5, HERC6, HILPDA, HLA-F, HMG20B, HMGB2, HMGN5, HNMT, HSD17B11, IFI16, IFI44, IFI44L, IFIH1, IFIT1, IFIT3, IFT46, IGSF3, IL11RA, IL15, IMPACT, ISG15, ISG20, ITM2A, KDM5D,
KLK5, KRAS, KRT14, KRT15, KRT5, KYNU, LSM8, LY6E, MAPKAP1, MARCKS, MAST4, MATN2, MCTP1, MDFIC, MECOM, MED7, MKNK1, MLLT3, MLPH, MOCOS, MRPL15, MRPS30, MRTFB, MSRA, MSRB2,
MTR, MX1, MXI1, MYL5, MYOF, NAV3, NDP, NDUFA3, NDUFA5, NDUFA8, NDUFB7, NME4, NRCAM, NRN1, NTRK2, OAS2, OASL, OXTR, PAK1, PARP2, PARP8, PARVB, PBK, PCYOX1, PFKP,
PGAM1, PIP, PLTP, POLR3G, PPFIA1, PPIP5K2, PRAME, PSIP1, PSMD2, PTBP3, PTER, PTGER4, PUF60, RALBP1, RBM34, RHOC, RPA3, RPL26L1, RPS4Y1, RPS5, RREB1, RUNX3, RXRA, SAMSN1, SCAF11,
SCGB2A1, SCUBE2, SEMA6A, SH3BGRL, SIK1, SLC26A2, SLC2A5, SLC67A1, SMARCA2, SNX11, SORD, SP100, SRD5A1, ST6GALNAC2, STAB1, STAT1, STEAP1, STIL, STK26, TCTA, TCTN2, TENT5A, TFF1, THAP11, TLR7,
TMEM255A, TP63, TRAF3IP2, TRAPPC2L, TRIM68, TSPAN31, TYR, TYRP1, UCHL1, UGT2B17, USP18, USP7, USP9Y, UVRAG, VPS28, VSIG4, XAF1, ZC3HAV1, ZNF33B, ZNF518A, ZNF552

Down-regulated or lower (245):
IGFBP5 CXCL12 PTP4A1 PTCH1 CDR2L CLCN4 PLK2 GPRC5A PDGFA TGFA PLAT SAMD4A MYH11 POLR1D ETV4 NR2F1 CAMK2B PLCB1 SEL1L RMND5A FGB SFTPC ECM1 AHSP PCSK6
SOBP GRB14 EDN3 FAP LGALS3 SVEP1 RUBCNL BCL3 IL6ST OLFM4 CXCL13 CD79B NPY PCDH9 STK39 PLAAT3 CHGB CD79A TAF15 SLC47A1 SEC14L1 PPP2R3C PRSS3 COL15A1 TGM2
LDB3 A2M KRT18 HSPA2 COL6A3 TESC SGPP1 E2F2 HGF SPINK1 FBXO21 MMP7 ACOT9 DLC1 RRBP1 QPCT EIF2S3 ABCB1 RAB20 TCF4 LGALS1 LYPLA2 RPIA MAB21L2 PAMR1
MMD CCN2 GPD1L FGG ZDHHC11 DPEP1 AGT CHI3L1 TSPAN7 RELN MAPK13 SEL1L3 CD55 NNMT PROM1 TCAP SLC7A5 ABCA2 BANK1 SCD HSPA1A LIMCH1 PLS3 C4BPA GDF15
SMAD7 DAPK3 CEACAM1 CXCL9 FBLN1 CSNK1G2 ZNF586 WASF1 CRH EMP1 UGCG IL1R1 RAPGEF5 INHBA RAMP1 PLBD1 CCN1 AREG TACC2 ACSL5 PNMA2 CD38 GEM SERPINE2 HMOX1
CDH2 RAD23B RAP1GAP2 PACSIN3 SCNN1A EPN2 FBN2 CPM CEACAM6 ALDH1A2 RASAL1 MOXD1 CHFR PSMA6 TGFBR2 MYH10 RGS4 NPTX1 ALDH1A1 ID1 DDAH1 VGF PTPRE PTPN3 PTGDS
RELB VCL LCN2 TFRC CFB RNF167 SFRP1 NPTX2 GZMK CCL18 SLC38A1 C3 SERPINA5 TRIM9 JUND PLIN2 TCL1A REG1A SPOCK1 KCNK3 STX1A ASPN SPON2 ATP6V1D HSPH1
P2RX5 CFTR JCHAIN VWA1 CACNA1D POU2AF1 CXCL8 CHAC1 SLC20A1 SERPINA1 KRT8 IPO13 SMURF2 HMGCS1 SMC1A SALL1 LYZ OAT PRKCZ HERPUD1 CCDC47 MKNK2 GRIA2 MEIS1 GNAS
AKR1B10 FILIP1L MMP11 MUC5B RGS16 KRT23 HDAC9 MCOLN1 COL9A3 OSBPL10 SPRED2 IL32 PDGFRA BEX1 PLN CIAPIN1 PEG10 CFI TRIM2 CEACAM5 S100P SPRY4 ADGRF5 FARP1 GADD45B
DDX21 MEX3D ABCC5 DKK1 CEMIP TM4SF1 MGP ATP2A2 TFPI2 TOP1 SPRY2 CRISP3 CRISPLD2 BCL7A DNAJC6 SERPINB9 CYP4F3 PLCL1 ABCC10 TXNDC9
